Gene list: UBB_KO_GDS3906_491_mouse_Testis - 7 Days
Species: Mus musculus (genes given as human orthologs)
Database: Harmonizome dataset GEO Signatures of Differentially Expressed Genes for Gene Perturbations
Study: GDS3906
Link: http://www.ncbi.nlm.nih.gov/geo/query/acc.cgi?acc=GDS3906
Set type: gene perturbation
Association: gene-gene associations by differential expression of gene A following perturbation of gene B
Measurement: gene expression by microarray

Increased expression (186):
ADGRA1, ADGRF4, ADIPOQ, AHCYL1, AICDA, AMPH, ANKRD23, AP2M1, APC, ARGLU1, ARHGAP20, ATAD2B, ATP8A2, BEX3, BNIPL, BRD1, BTBD2, BUB1, C5, CALML5, CAMTA1, CAPN8, CASKIN2, CATSPERG, CBFB,
CBL, CCDC70, CD47, CDX2, CHST9, CHSY3, COX4I1, COXFA4, CRISPLD1, CSRP1, CST5, CUEDC1, CXCR5, CYP3A7, DAPL1, DEXI, DIPK1A, DNAAF6, DNM1, DPAGT1, EFR3A, EGFL8, EIF3K, ELANE, ENTHD1,
EPHB4, EPS8L1, ERP44, EXOG, F2RL3, FABP4, FABP6, FABP9, FAM120B, FAM228A, FANCD2OS, FCHSD1, FCN1, FRG1, GALNT9, GDF10, GKN2, GP1BA, GPR101, GPR22, H1-2, HEMGN, HMMR, HSPG2, IFNG,
IL1R1, IL21R, IL6, IQCF5, ISCA1, KIF18B, KLF15, KRT34, KRT80, KRTAP7-1, LIMS2, LIN7C, LOC101929469, LSM5, LTN1, MAGOH, MAP3K3, MARK2, MARK4, MAS1, MED12L, MEGF10, MELK, MIEN1, MIGA1,
MMP3, MPP4, MRPL44, MRPS21, MYEF2, MYO1C, NDOR1, NEXN, NHSL2, NIPAL2, NKX6-1, NOP14, NPEPL1, NRSN1, NUDC, NUDT5, OFD1, OTOG, PAOX, PAPPA, PAX5, PCBD1, PDCL2, PDLIM2, PDYN,
PKD1, POFUT2, PPP2R2B, PPP6C, PSPN, PTPN12, PTPN9, QRFPR, RAB4B, RNF32, ROS1, RXRG, SAPCD2, SCYL1, SH3BP4, SIM2, SLAMF8, SLC12A2, SLC35E3, SLC3A2, SLC71A1, SLC9A4, SLFN12L, SMYD3, SNX9,
SPINK4, SPINK5, SPOP, ST6GALNAC5, STAC2, STARD4, STAT1, STMN4, STX18, SUCNR1, SULT1B1, TAS2R1, TBC1D10C, TBR1, TCAF2, TENM4, TFEC, THAP4, TMTC4, TNRC6B, TRHDE, TSPAN10, TSSK6, TTC19, TUBE1,
TXNDC9, UBE2G1, UBE2J1, UBR4, UNG, UTP4, WARS2, WASF1, ZBTB1, ZBTB7A, ZNF627

Decreased expression (287):
PDZK1, HRH3, KCTD4, CRP, PLAC8L1, FABP2, CAPN6, GBA1, ARID4B, CACNA1S, SERPINA6, APH1B, SGMS1, ENAH, COL11A2, CNBP, UGGT2, WNT16, G3BP2, MYBPC1, IGSF10, FAM76A, DSC1, AGR3, LOC729800,
OBP2B, GRK2, CCDC116, HPD, TMEM208, LITAF, FAM163B, TOR2A, PTGES3, TMPRSS11F, TTLL6, FLJ22184, CPNE4, SPAG17, FTCD, LTK, HLA-DMA, CNIH3, BCKDHA, CNTNAP1, LYG2, FAM162B, BUB1B, MTFMT, OLIG3,
WNT5B, TM4SF4, ATP2B4, MYOG, TNR, CLN3, B2M, TRMT10C, ABHD16B, MOGAT2, RP1L1, HAUS2, SLC30A2, TIMP2, CLNK, FGA, PPT2, APOOL, WHR1, RNF7, GHRHR, SNX2, NEK5, CATSPERQ, KIF11,
ANKRD34A, HBS1L, CFAP65, ME3, TPRG1L, SMIM13, LAMB3, REM2, LHFPL5, NUBPL, SLC22A5, EIF3J, PSMA7, RGL3, SLC26A4, VPS4A, FRAT1, SLC17A6, GSTM4, CD164L2, ANKRD26, POU2F2, SIGLEC10, TRRAP, CLEC16A,
DERL3, TTC13, SCG2, RAB10, TPH2, SCG3, GP9, ADAM7, TNC, RSPH9, KLHL7, CLTA, HTR6, GFI1, ABHD14A, TIAM1, SLC11A2, MDGA2, GSDMA, ABRA, BIRC5, B4GALNT1, DCST1, PLLP, CHST6,
AFG3L2, FARP2, IYD, PDE1B, EXOC3, SCN10A, GTF2H2, DMP1, BTK, ODF4, DNAI3, ADCY2, SSH3, SLC50A1, GOLPH3L, PTP4A3, SV2C, EDAR, CAPZA2, MTMR1, EN1, ARHGEF19, GREM1, GSX1, CTNNA2,
RBM12B, LOC100130301, PTGIR, L3MBTL2, MMP1, ZNF182, CPA1, ALG10, DYNLRB1, SERPINA12, VIP, PEX3, TAT, PSME4, TMEM231, TMPRSS11A, F7, ARTN, CCR7, KRT26, B4GALT4, DRC12, OOSP2, APLP2, CHRM4,
SLC22A13, SLCO6A1, MSMB, PPTC7, NUP98, CUL1, SPTB, GTF2H5, PPFIA2, POU2AF1, CXCL13, STYK1, FBXL15, CASP4, UGT2A3, TMPRSS15, CRISP2, NR2E1, STEAP3, ANKRD52, ALKBH2, TLE1, SMTNL1, WNT10B, SPOCK1,
ATP13A5, FAM131C, LTF, SIX6, SLC28A3, LUC7L, SHC4, PLAUR, PDP1, BABAM2, TFAP2D, EFCAB6, APOL2, SP8, HLX, PLA2G4F, CYSLTR2, SPINK8, ZNF12, B3GALT4, GRIN2A, CCDC33, HMX2, BCL3, CAPN10,
ALPI, MNX1, TNIP1, APOBEC4, ILF2, DLG3, OSBPL10, DEFB116, STT3B, RPL27A, LYG1, KRT1, REXO4, RTN4R, GPR17, ABCA7, TMEM25, A4GNT, GUCA2B, USP49, CHGA, TESK1, POU1F1, COMMD3-BMI1, CD302,
PIK3C3, SCO1, LHX5, HOXA2, CCL22, OLFM4, NTS, TAGLN3, IFRD1, PYGB, TSPO2, GALNT14, NLRP6, TRIM66, CYTL1, GPRC5D, RPS29, CDX4, TBC1D2, CYP19A1, UBE2B, EFHC2, ERICH6B, GARIN3, CAPZA3,
ANKRD7, TMEM54, NOSIP, SPACA4, RDH5, ASTN1, HOXB1, NRDC, EPB41L3, SPAG8, CABS1, NCKIPSD
